Set: K562 SB431542 10NM 24H
Species: Homo sapiens
Database: Enrichr library Sciplex Drug Perturbation Signatures 2025
Set type: genes differentially expressed after treatment with a drug or compound
Resource: https://jaspar.elixir.no/

Up-regulated or higher (499):
ABCC4, ABHD18, ABHD2, ABHD5, ABL1, ACTR3B, ACTR6, ACVR2B, ADAMTS3, ADGRB3, AFDN, AFF4, AGAP1, AGO2, AGPAT4, AIFM1, AIG1, AKAP10, AKAP9, ALDH1A2, ALMS1, AMFR, ANAPC16, ANK3, ANP32B,
APOE, APOOL, AQR, ARAP3, ARHGAP24, ARHGAP6, ARID1A, ARID3A, ASAP1, ASH2L, ATAD2, ATAD3B, ATF7IP2, ATG10, ATG5, ATP11A, ATP2A3, ATP5F1B, ATP6V0D1, BAIAP2L1, BAZ1B, BCAP29, BCAT1, BCKDHB, BLTP1,
BLTP2, BLVRB, BNIP3L, BRWD1, BSDC1, CAMKK2, CAMKMT, CAP1, CBFB, CCAR1, CCNY, CD2AP, CD55, CD69, CDC27, CDH12, CDK13, CDKAL1, CDYL, CELF1, CEP152, CFLAR, CHCHD2, CHD1L, CLASP2,
CLCN3, CLCN4, CLEC16A, CLIC4, CLINT1, CLOCK, CNST, CNTNAP2, COMT, COX6A1, CPED1, CRADD, CRK, CSNK1A1, CSNK2A2, CSPP1, CTSB, CUL4B, CWC27, DAPK1, DCP2, DCTD, DDHD2, DDX17, DDX6,
DENND4A, DENND4C, DENND5A, DEPDC5, DGCR8, DHCR7, DLG5, DMWD, DNAJC1, DNAJC6, DNMT1, DPY30, DSCAM, DST, ELAVL1, ELOF1, ELP2, EP300, EPB41, ERCC6L2, ERLIN2, ESRRB, EXOC4, EXPH5, EYS,
FAM13A, FAM178B, FANCL, FARS2, FBXO22, FBXO42, FDPS, FER, FHIT, FKTN, FNDC3A, FNDC3B, FNIP1, FRMD8, G3BP1, GALNT5, GIT2, GMPR, GNGT1, GNPDA1, GOLGA2, GPATCH2L, GPATCH8, GPC5, GPCPD1,
GPHN, GRB10, GSE1, GSTCD, GSTO1, GTF2I, H2AC6, H2BC11, HADHA, HARS1, HBG1, HDAC7, HDGF, HELB, HERC4, HEXB, HIP1, HIVEP1, HMBOX1, HMGCS1, HNRNPC, HSD17B10, HSPA4, HSPA5, HSPA9,
HSPG2, IFT25, IGF2BP3, IGSF1, IKBKB, IL27RA, IMMP2L, INTS2, INTS7, IP6K1, IST1, ITGA2B, ITGB3BP, ITPR1, JADE1, KANSL2, KAT6A, KDM3A, KDM3B, KIAA0232, KIAA1958, KIF18B, KIF2C, KLHL18, KMT2E,
KMT5B, LARS1, LCLAT1, LCOR, LCORL, LIMK2, LLPH, LOC112694756, LRIF1, LRIG1, LRP8, LRPPRC, LTBP1, LYRM4, MACROH2A1, MAN1A1, MAP3K1, MAP4K3, MAPKBP1, MARCHF3, MARCHF6, MCTS1, MED12, MEF2A, METTL8,
MFSD11, MIA3, MICU1, MKRN1, MMS19, MOK, MORC2, MRPS35, MTA1, MTOR, MUSK, MYEOV, MYO18B, NAA25, NAMPT, NAP1L4, NBAS, NCAM2, NCOA1, NCOA3, NDUFV3, NEBL, NEMF, NEMP1, NFAT5,
NFIA, NFX1, NGLY1, NHLRC3, NIPBL, NPEPPS, NSD2, NSMCE1, NSRP1, NUBPL, NUCB1, NUP153, NUP54, NUP62CL, NUP88, OFD1, OGA, OLA1, OSBPL9, OXSR1, P3H1, P4HA1, P4HB, PARP4, PCED1B,
PDSS1, PDZD8, PFKFB4, PFKP, PGPEP1, PHF19, PHLPP1, PHPT1, PHYKPL, PI4KA, PICALM, PIGL, PIP4K2A, PITPNA, PKN1, PML, PMM2, PNISR, POU2F1, PPIL4, PPP1R12B, PRIM2, PRKCB, PRP4K, PRPF40A,
PRRC2C, PSMA1, PSMB2, PSMC2, PSTPIP2, PTOV1, PTPN4, QKI, QPCTL, RAB10, RAB3GAP2, RAD51B, RAD9A, RAPGEF2, RBBP7, RBL1, RBM15, RBM39, REPS1, RERE, RHAG, RICTOR, RLF, RNF115, RNF38,
ROBO2, RPL13A, RPL18, RPL31, RPLP1, RPRD1A, RPS17, RPS27, RPS28, RRP12, RSBN1, RUNX1, SACM1L, SAMD4A, SCFD1, SCN9A, SEC31A, SEL1L3, SENP1, SEPTIN6, SERBP1, SERGEF, SERPINB1, SF3A3, SGMS1,
SHTN1, SLC12A2, SLC25A2, SLC25A25, SLC25A37, SLC29A2, SLC2A1, SLC2A13, SLC30A10, SLC38A2, SLC39A11, SLC3A2, SLC44A5, SLC6A4, SLC6A8, SLC7A11, SLC9D1, SLCO2B1, SMC6, SMG6, SMOC2, SNAP29, SNRNP70, SNX1, SNX29,
SNX8, SPAG9, SPG11, SPIRE1, SPPL2A, SQSTM1, SRRM2, SSBP2, ST3GAL3, ST8SIA6, STAT3, STAU2, STEAP1B, STK24, STK40, STON2, STRN3, STXBP3, SUGP2, SUMF1, SUPT3H, SUPT5H, SYMPK, TANGO2, TBC1D22A,
TBC1D23, TBC1D5, TBXA2R, TCEA1, TCF3, TDRD3, TENM1, TENT2, TESK2, TEX15, TFRC, THADA, THOC2, TIMM23B, TIMM50, TJP2, TLK2, TM9SF3, TMCC1, TMED8, TMEM123, TMEM164, TMEM260, TMEM38B, TMEM41A,
TMEM41B, TMPO, TNIK, TNPO3, TNRC6B, TOP1, TOP2B, TOPBP1, TRAM2, TRAP1, TRIM24, TRIM33, TRIT1, TRNAU1AP, TRPS1, TSC1, TTC17, TTC28, TUT4, U2SURP, UBAC1, UBAP1, UBE2D3, UBE2K, UBE2L3,
UBR3, UBTF, UBXN7, UFD1, UGCG, UGGT2, UPF2, UPF3A, UQCRH, URM1, UROS, USP22, USP33, USP34, USP48, USP9X, VHL, VPS53, VRK1, VRK2, VWDE, WASL, WDR44, WDR70, WNK1,
XIAP, YARS1, YEATS2, YES1, YY1, ZBTB20, ZBTB35, ZBTB43, ZC3H18, ZEB2, ZFAND3, ZFAT, ZFC3H1, ZFP36L1, ZGRF1, ZMYM2, ZMYND8, ZNF24, ZNF326, ZNF562, ZNF592, ZNF609, ZNF75D, ZRANB3

Down-regulated or lower (499):
CCNB1 EPC1 VPS54 ATXN7L1 GART TRA2A ATP11B PARN HSP90B1 MRTFB NUP160 BCOR CCDC6 TTF2 CALR EZH2 KIF16B MSH2 RNF19A NCAPG2 JMJD1C ARPC2 KIAA1586 ELP4 MARCHF7
NCOA6 ASF1B TUBB PCM1 ZDHHC14 HM13 CALU SEPTIN7 MIER1 NCK1 ZFX WIPF2 DCAF6 EPB41L2 PPIL2 CA8 PHACTR4 USP6NL HMGB1 MYL6 RNF4 SYK KRI1 RBM14-RBM4 CCDC88A
STT3B WWOX SENP7 STIM1 ZCCHC8 CIZ1 XPO1 MACC1 HNRNPK ARIH2 MAML2 SMIM44 PPP2R5E STAG2 MTRFR NRF1 PSMD1 COPB1 DDX46 GDI2 MTCL2 HNRNPUL1 DPP8 ANKS1A MICAL2
KPNA4 ACAP2 TPM3 AKAP8L PPP3CC CD59 IDH2 SMTN RANBP9 ATXN2 SIL1 CENPF PAFAH1B1 PRKCA TNKS2 HNRNPU NMT1 ANK1 GMPS SEC13 CD44 ENKUR RPL22 KCMF1 ICE1
NAPG AAGAB SKA2 USP32 PDXK ECM1 EYA3 DCHS2 MBNL1 AK1 CNOT1 RSBN1L EIF2S3 AHCYL2 CNOT4 PSEN1 CDK6 RUFY2 YBX1 TCF25 IGF2BP1 SLC38A1 COXFA4 NFATC3 LIMS1
MSMO1 LONP2 CDCA2 TGOLN2 TET1 RPS6KC1 RESF1 WRN VPS13A MAP2K2 SFPQ CAVIN1 IPO9 FBXL13 RBM19 TCAF1 ATP1B3 CBX1 RNF216 CAPZB PIBF1 SCAF11 ARID1B DGCR2 SIN3A
COASY RFX7 ERMAP ZNF106 DMD FANCI TMEM248 RBM12B RPS29 SIK3 FAM120B BRD4 DHRS3 COX4I1 CEMIP2 EIF4G1 ASPH RPLP0 CEP350 UCK2 SMARCA2 PRKAR2A LARP4B RC3H2 MCL1
TBL1X ODF2 SIPA1L1 NOL9 ITFG1 MAPK1 R3HDM1 PDIA4 MYO19 SEH1L USP8 PTPRA RPL23 KMT2A BCL2L1 ECHDC1 FBXO11 YWHAG ACTN4 RNPS1 ZNF146 PRPF8 PRAME LSG1 PCDH9
AGO1 BST2 RNF213 BUB1 ATF7IP MFGE8 TFDP2 IQGAP2 RPS21 PABPC1 B3GALNT2 LARP1 MEF2C MYO1D BICRAL SSX2IP DBN1 RTN4 TGFB1 HP1BP3 ZFYVE28 TXNL4A GTF2IRD1 ADD1 TAOK3
FBXO9 CTSD SRPK2 ATP6V0A1 RPS3 PDE8A MSH3 RIPK1 PDCD6 PBK MKI67 GFPT1 BRI3BP XRCC5 STXBP5 LBR RANBP10 BACH2 KNL1 SMYD3 FAM222B KRIT1 ARID4B RHOT1 OSBPL8
PPP2R5A GNB1 ZBTB38 PHC3 PHTF2 TIMP1 MTHFR TOP2A ARHGAP12 NETO2 PPP1R12A RREB1 VIRMA KCNQ5 NSMAF RPAP2 ERCC3 PRKDC MLXIP TNRC18 FNBP4 NOP58 MFSD2B TOMM70 MAN1A2
TFCP2 RPL29 IL17RA VDAC2 CTSH CR1L NUP214 EIF4B ITFG2 FRYL CRLF3 SSH2 CNKSR3 TOP3B STRIP2 MECP2 PTPRS KLHDC10 SNTA1 LUZP1 FLT1 ABHD12 ARHGAP21 SFTPA2 DAZAP1
POM121C PTPRC HLA-E SMARCA4 RINT1 LMAN1 KRT8 SMC5 RHOBTB3 RNF168 ARFGEF2 MRPS27 ATG7 DLG1 ST7L CHD8 XYLB AGPS GAB2 HMGCR IDE ZFYVE9 UQCRC1 XPO5 CEP192
WDR48 SLC16A1 TSLIG1 RPS11 PDIA6 UBR4 SORBS1 KPNB1 ASPM ZFPM2 PHGDH SLC20A2 ABL2 TMEM50A PPP1R9B NFE2 PIAS1 DSTYK UBC PLEC B4GALT1 AURKA CMIP RBM6 ARHGEF12
TPP2 PPIB ELOVL5 MCFD2 GTF2H1 CREB3L2 PTER ZMYM4 ARL13B PIK3CB ANXA7 IGF2BP2 AGO3 MAP2K1 ACACA MLEC RPS19 COA7 ZDHHC9 MCPH1 ANKRD17 NFE2L2 BRK1 ZNF789 LRRFIP1
FLNA PITRM1 TEX10 PRKAR1B RPL30 CLIP1 CRKL ENO1 ST6GAL1 COPA TPX2 WDR26 GFOD1 FTL RPL37A NCOA2 RELN MEIS2 NCR3LG1 PHACTR2 UBE3A RNF217 TMEM116 ATP2C1 BRAT1
FAM117B PTBP1 BAZ1A ANKMY2 NSMCE2 SEC16A COG5 AGPAT5 EPHB6 PSME4 PTGES2 MOB1A PPP6R2 INTS6 ENOSF1 SUSD6 SUZ12 PUS7 SIPA1L3 YWHAB RPS12 RBM3 TMEM267 ZCCHC7 PTH2R
SSR3 NRDC DNM2 PHF20 MCU PAPSS1 AFTPH CBL GOLIM4 SKIC3 HDAC4 CBFA2T2 ACTR2 GOLGB1 TM7SF3 MDN1 CNOT6L EDARADD TAPBP CHST11 TICRR RALGAPA1 RBM20 GAPDH CANX
SSBP3 DDHD1 BRCA1 ACTR3 DTNBP1 WARS1 UBE2J2 GALNT15 AHNAK MAN2C1 WASF2 KIF2A MON2 MYB GON4L CTCFL ABCA7 TMBIM6 GSK3B CHAF1A SOS1 HSP90AA1 LIN28B PDSS2 ST3GAL2
RPL15 GGNBP2 MTF2 SMARCC2 TAF1 FARSB RORA HSP90AB1 ANTXR2 SETX AFF1 CCDC93 CENPE TMEM131 NOC2L LARP4 SHLD1 SESN2 EVI5 TAOK1 MKLN1 CUL5 SET IQGAP1
